CPC019 HA1E 6H-BRD-K49010888-10.0
Homo sapiens, Enrichr library LINCS L1000 Chem Pert

Set type: genes differentially expressed after treatment with a drug or compound
Resource: https://clue.io/

Up-regulated or higher (88):
ACO2 C5 GZMK AKT3 ARRB2 MTCL1 CBLL1 ZNF821 BAHD1 ANXA2P2 EDA CRISP1 ANXA2P1 ARHGAP11A XRCC4 GPATCH8 COPS7B GPR12 BATF CLEC11A APOE ALG12 HSD17B11 C6orf47 CALU
TMEM230 KRT31 DHTKD1 CA14 ADH5 CD40 CACYBP IGHM TBC1D31 ZBTB3 DRD1 RBM6 HNRNPA3 B9D2 BCAT2 GPD2 C2CD5 CDC14B ATP2B3 ABCE1 NAXD GID4 CDC14A DSG2 GP2
CRTC3 HLA-DRA COPS8 SLC27A3 RADX CHST5 APMAP JUN DGCR6L DPT ENPP1 COCH ITGA2B AKAP13 CCL25 ADGRB1 ALDOB TRIM13 CEP85 CACNB1 EMG1 CENPN ETF1 ARHGEF18 NOTCH1
ALG8 FBXO9 TRIM2 ATXN2L INHBE CALHM2 DNAJC6 ANK1 CRY2 PTK2B DLEC1 ASRGL1 ATG3

Down-regulated or lower (37):
ABHD2, ARMH3, ATP2B2, BTN2A2, C3, CEP135, DTNA, DYNLL1, EED, GATA3, HAVCR1, INTS15, KDELR2, KXD1, LEPR, LRP10, LSM14A, MBD3, NPEPL1, NRP2, PCBD1, PPP1R14B, PTPN1, PTPRK, RAB11FIP2,
RFC2, RPA1, RREB1, SLC19A4P, TP53BP1, YRDC, ZSCAN18, ZSCAN2, ZSCAN5A, ZSWIM1, ZWILCH, ZXDC
